LIVF001-027
Homo sapiens, Harmonizome dataset LINCS L1000 CMAP Chemical Perturbation Consensus Signatures

Set type: small molecule perturbation
Association: gene-small molecule associations by differential expression of gene following small molecule perturbation
Measurement: gene expression by L1000 assay

Increased expression (268):
GPC1, CREB1, SDCBP, PLSCR1, SYNE2, RNF13, NKX2-1, NR1I2, SOX11, ZNF556, MINDY1, ADGRG1, FUT2, AFF2, RPS4Y1, TRIM36, NAT2, HK1, ACSL6, TMEM255A, RUNX1T1, CCSER2, CEBPD, CEP72, TLR4,
LRRC31, PLS3, MAP3K7CL, MAPRE2, KIF3C, SGCB, HSD17B11, PPP2R3B, C1orf105, GUCY2C, KIF5B, DDX21, PROX1, ADCY10, RIPOR2, CADPS, KDM8, ONECUT1, CCT5, MX2, FUT6, LZTS1, ITGB1, GALK2, GADD45G,
EMP1, PINK1, BIK, HSD17B3, KANSL1L, TMEM87A, CBR3, CEP170, SLC35D2, SAA4, STIMATE, SGK1, SCN1A, CLEC4E, PGAM1, ASCL2, CD83, PMP2, POU4F1, GYS2, CREBL2, ITIH4, ATP11A, NOX1, NOX3,
CD9, HIVEP3, PKNOX2, LYST, GCKR, PELI1, EIF4A3, CRCP, APOBEC1, BCL2L14, MYBL1, IREB2, IL23A, EIF1AX, ZNF507, CTAGE1, ZXDB, SPICE1, SH3BP4, CWC25, LINC01587, POLR2E, BAZ1A, SLC2A4, SWAP70,
CPD, TRIM15, HTN3, MFNG, B3GAT1, SHC1, NAGA, ETNPPL, ZBTB43, CPEB3, DERA, TIAM2, TAF7, STRAP, DYNC1LI2, RUBCNL, CHRNA1, AP1AR, ACTR8, TMF1, CDHR1, CCNA2, CERS2, SCN9A, FAM169A,
AZGP1, DNASE2B, DENND4A, BEX1, ART4, NIPAL2, MYO1A, SULT1B1, KRT6A, DDX3Y, FUT3, ALLC, ATP13A3, CD81, KIF1A, IL2, SIAH2, ELAVL2, RRH, TSPYL4, TEX10, TMSB15A, QDPR, CAAP1, BCL2L13,
JHY, SMAD2, ZNF484, PAPOLB, ADORA3, PRPF3, ISG20L2, LGR5, TFF3, DEPP1, ATXN3, QTMAN, KRT1, RNF32, IL6R, DAP, PIWIL1, MED1, JPT1, TULP4, FAIM2, KRT84, PLAAT1, MYH8, PREP,
CGREF1, PLXNB3, FLI1, H4C1, SERPINB5, DEDD, ANKRD40CL, KBTBD2, LAD1, ARL14, ITGB1BP1, ISCA1, NRXN2, ZFP37, KRAS, TMCC2, PDGFRL, HNF4G, SMG1, CYB5A, HPS5, LTBP4, MYRIP, SPO11, MAS1,
ZNF804A, SYNE1, PKP3, ACP6, RBM3, ADGRL3, GADD45B, IFNA16, NDFIP1, MED17, PRDX1, RAB15, SFN, CLCN6, CALCA, CRYBB1, SH3TC2, NEB, TGOLN2, MTTP, TP63, SOX10, RASGRP3, DPY19L1, PCDHA2,
ABCC6, FERMT1, DIO1, GSAP, ARSD, MSTN, ABI1, CIAO3, MICAL3, USP13, BATF3, COL17A1, ZFAND5, RIGI, ISG20, TPD52, ZNF235, ADCYAP1, SRD5A3, CHRD, OR7A5, KIFC3, PHLDA1, PRKAR1A, OR12D3,
LY6G5C, PTK6, CTAG2, PLPP2, PLEKHA2, RASSF1, WASHC4, CAMK4, GCLM, TSPAN8, IFIT2, LRRC59, ZC4H2, TAAR2, ASCL1, SYT13, ZFY, SYK

Decreased expression (310):
ZDHHC6 STUB1 H2BC12 COG7 DLD PCNA CASP7 TRAPPC3 SLC37A4 HAT1 MCM6 ABHD6 SSX2IP KEL ADH5 MPHOSPH8 AMMECR1 MAVS UROS PSMB2 FN3KRP PPP1R13B TCTN1 TIMM9 TYMS
CUTA ISYNA1 HOXD13 KCNH2 PNN NVL APOE CCNL2 PPP1R12B PAX6 NEU2 COL4A6 NTS CD36 KCNG1 CD40 SH2B1 SOCS2 SLC66A3 ELAC2 MRPS15 GATA1 DNAJC1 BACE2 CCKBR
RFXANK METTL22 DHRS1 PIGQ DNAH3 DCLRE1A TTLL3 MRNIP CADPS2 FUBP1 GYPC IDH3B NPHS1 LOC202181 LHX1 GNAI1 SLC10A3 OR12D2 CPAP CCR7 ZNF467 SMAD6 ARHGEF15 SLC6A15 SHISAL1
FN3K ZNF276 RETN BABAM1 NR2F6 PNMA8A TAC3 PMPCB ADRB3 ZNF767P KLHL26 CHGB PDE2A ECE2 UGGT2 ALKBH4 ECHS1 TIAL1 CYTH4 COL4A5 MYRF PFKL TMEM80 OSBPL2 RAPGEF3
USP2 RASGRF1 MPG KLF1 PPFIA2 RPS14 ZNF154 UNG OR2F1 ZMYND8 GFI1B KCNJ4 FCER2 FOXI1 ARMCX4 KL TCAF1 MCM3AP PKLR DNASE1L2 OR7C1 GDF11 AGBL5 BCAS3 TNFSF13B
XRCC1 EPPK1 HBZ MID2 ZBTB7A BCL2L10 ITPKB MRPL16 RAD51C PCDHA5 ARHGEF9 DNAJC8 PLAAT4 PRG2 HIBCH SGF29 POLR1D AHSP INAVA MON2 TULP1 PDE4C CHGA ZNF7 PEF1
MIR600HG CRTC1 DLX2 UBOX5 ARR3 AXIN1 EHMT2 RASSF9 NACA NHLRC2 CA12 PSMD14 DENND2D TMEM164 EYA2 LGR4 DDRGK1 SIDT1 HOXA1 HSD17B1 MOCS1 ATP5PO THBD SSX3 TLK1
CHAD LOC155060 RPS2 GPR20 H2BC5 GATD3 EPS15L1 ZNF174 PRPF40A IFT38 YAP1 TEX13B KCNMA1 RREB1 PRSS21 CLDN16 TBC1D9 GCK AAGAB PNP MN1 CALD1 ADAMTS13 KANK3 NEURL1
KCNJ1 KNTC1 FCGR2B MRPL22 COCH MGMT CEBPE ZDHHC14 FAF2 CDC42EP4 ZBTB32 NME4 MRTFB FASTKD1 CDK3 STYXL1 WT1-AS FHL3 C8orf33 SNN ACACB KNOP1 CARHSP1 PTPN22 VSIG4
ABCF2 ATP5ME RNF144A GRIN1 ORC4 SLC24A3 TSPAN4 OBSCN NOX5 CRLF1 SLC22A8 CDH16 SLC25A14 ATP6V1B1 SMYD2 NRGN RPS5 RRBP1 RPL13A OR1F2P ST3GAL4 CREB3L2 GJA1 CACNB2 ARHGEF3
FOXG1 FGF17 NFATC4 HOXC8 PHC3 RPL36AL POLR3F PCDH12 KLK14 MDFIC HADHA MRPS33 SNRPB2 MRPS2 APOBR ATOX1 SCARA3 COLQ MAN1A2 RHAG CA2 DDN SLC25A23 EMX2 SPTBN4
DRC11 ICAM4 SFI1 H2AZ1 DSC2 GNAL TSEN34 PPP1R1A HOXC13 TEAD3 SYNPO LSM8 DNAJC4 PTOV1 H2AC6 UROD SNAP29 CTRB2 NDUFB7 CROCCP3 RPS27 ECI1 MED4 ELP6 MIS18A
ZNF133 ROGDI CLPS CEACAM3 SMAD3 HARS1 NEUROD6 ADGRL2 ATP2B4 SLC13A2
